Organism: Homo sapiens
Source: Enrichr library RNAseq Automatic GEO Signatures Human
Set type: genes differentially expressed between conditions of a GEO RNA-seq study

Up-regulated or higher (250):
CYSTM1, ZFY, CEBPA, PIK3R5, STAT1, STARD3NL, ITPR2, TMSB4Y, LIX1L, KCTD12, C1QTNF3-AMACR, MYO5A, SLFN11, CDK4, FCGRT, AIF1, AP1S2, ELOVL5, C1QTNF5, SHISA5, DDX21, MYADM, SLC15A3, NAA10, SNCA,
RNF130, LRRK2, VIM, MAN1A1, COL18A1, C1orf162, GUSBP9, CLIC1, MICAL1, APMAP, MIA2, SLC43A3, SGCE, TRPV2, ATF5, HAVCR1, MPP1, CELF1, DYNC1LI1, GAA, ARL6IP5, TMEM43, SASH3, LYZ, PRM2,
PARVG, HK3, LAPTM5, INHBA, COTL1, CES1, ANKRD18EP, CCDC18, ZDHHC17, MTMR10, IL10RA, CYBB, EMILIN2, SVBP, IFIT2, FYB1, POLR2E, VCAN, NEK6, TGFBR1, CD37, CYBA, CMTM3, P2RX7, ROCK1,
CNPY3, CAT, TRAF1, ARHGAP4, MCCD1, ALOX5, SNRNP70, TMEM252, MMP1, TIPE2, TUSC1, TLN1, SLC1A5, PIGF, STON1-GTF2A1L, PPP3CA, SNX10, LPGAT1, ALOX15B, LYG1, CAMK1, AL513412.1, ZEB2, IQGAP2, HAGHL,
FAM156B, ITGAM, DSE, TMEM170B, OGFRL1, SYNC, KCNAB2, COL3A1, CD53, UNC5CL, MCAM, DOCK2, CREB5, FCGR3A, MCRIP1, ZNF608, PLEKHG3, CMC4, PLCB2, VNN1, DDX28, MSN, EMP3, EVI2A, LBR,
CEP170, RNASE6, CHIT1, MANBA, AC007192.4, GNB4, FAM171A1, FLNA, ATM, PAQR3, LYSET, CNTRL, GRB10, RCBTB2, CSF1, NACC2, RBM24, TRIM63, CLSTN3, OLR1, ACSL4, MTFR2, SH2B3, NPIPP1, TEAD4,
MYH9, VSIG4, CALD1, TUBA1A, PRM1, TAGLN2, ATP2B4, TTC27, TMEM94, RPS6KA1, ATP8A1, ACTN1, SMIM11, KAAG1, PPT1, IKBIP, NKTR, NHS, ARHGAP42, CISD3, ARHGAP31, NCKAP1L, UBXN2B, UTRN, DYRK4,
IPO4, CD44, CCM2, MIS18BP1, EVA1B, ZBTB10, KDM1B, CSGALNACT2, MVP, RARRES2, DMXL2, DEGS1, ARPC1B, NME1-NME2, PLXDC2, TNFRSF10B, DOCK11, TLR4, CCL3, CMTM7, TMEM185B, NSUN5P2, FCER1G, LAGE3, SYNE1,
PFN1, IFI30, AC241585.1, RPL9P8, MRC1, TMED7-TICAM2, MAP1LC3C, IGSF6, SOAT1, CTSZ, SLC15A4, RHOQ, PIK3AP1, NPEPL1, ITGA5, ITGB2, DBN1, TYROBP, CD4, ANPEP, PPP1R9B, CD300LF, FLOT2, FSCN1, MTHFS,
PAPLN, MBNL1, TM4SF4, RP11-106M3.2, RNF138, ADCY7, IL32, CD84, RAB20, CARS2, HMGN4, LHFPL6, RP5-966M1.6, DRAM1, WIPF1, ZNF697, RAB7B, SLC46A3, DOK1, ADCY3, ACP2, NBN, HLA-DRB4, NPL, RAB32

Down-regulated or lower (250):
PRSS8, DUOXA1, PHACTR4, FAM3D, SRPX2, TRIM11, CERS3, BNIPL, VWF, SERPINB4, SLC15A2, ST6GALNAC1, CLIC3, LYPD3, ITPRIPL2, MUC20, LPIN1, CEACAM7, PLEKHF1, FNDC4, MUCL3, DSG3, MYEOV, SEMA3F, TRIM16,
GRHL1, SEMA7A, SLC24A3, KRT6B, EYA2, C3orf80, TFAP2C, SPINT1, TMEM238L, DOCK9, GRHL3, LYPD2, AGFG2, ALDH1A3, SLC22A23, PGLYRP4, KLK12, MTUS1, ARHGAP32, PHACTR2, LYNX1, SCNN1B, SH3BGRL2, C1orf116, CYP4F35P,
TTC22, CYP2A6, ANKRD20A5P, PITX1, SLC6A9, BZW1P2, GMDS, SERPINB13, CHAC1, PLCXD2, IL20RB, GAN, NRG4, ALDH3A1, LRATD1, CYSRT1, MYOM1, KCNK1, KLK11, CIMAP2, EXPH5, ADGRF1, RARG, ARHGEF10L, CDKN2A,
GALNT5, HAS2, RNF39, GABRE, H2AC25, GCNT3, SLC60A1, CYP2B7P, THOP1, SMIM5, ERBB3, MEIS1, VSIG2, CYP4B1, ALDH3B2, MROH6, RP11-314N13.10, PROM2, KLK8, VGLL1, EPHX3, IL18, RAB25, TGM1, TSPAN6,
RPIA, GPR153, ARC, TEAD3, ZNRF1, PDZD2, SULT2B1, KAZN, TRIP10, AQP3, TNFRSF11A, SLCO2A1, COXFA4L3, CYP4F11, BMAL2, TRIM17, ANGPTL4, TMEM40, TRIB2, ZNF750, FBXO32, CNST, MYZAP, VWA1, SERPINB2,
IL19, ESPL1, RNF223, CYP2T1P, LCE3D, TMPRSS11F, TPRG1, GYS2, S100A14, ANO8, DENND2C, TMC5, TUBB6, PIP, STS, PTGES, SDR16C5, LDC1P, ACAD8, SLC52A3, SPRR1A, MYOZ1, SP6, ZNF812P, CXCL17,
SLC6A14, FUT3, CLCA4, POF1B, DSC3, LDAF1, MAGI3, CCNE1, XDH, RNF222, SACK1D, ARHGEF26, TRIM62, LY6E, SLCO4A1, ARHGAP10, GCOM1, FBXO34, EPHB3, EEIG1, ATP6V1C2, CDKN2B, KRT15, C12orf56, ESRP1,
TRIM31, FBXW10B, USP54, UBE2G1, DMKN, KLK7, BCO2, TICAM1, SLC15A1, RASAL1, ATP13A4, SLC25A47P1, ANKRD37, NAPRT, CSTB, NECTIN4, PTK6, ARHGEF4, ZG16B, ACTBP11, FUT2, ATOSA, USP6NL, B3GNT3, SDR9C7,
TENT5B, RHOD, CDS1, MACO1, DCLRE1C, GJB6, SLC10A6, INPP4B, KLK6, UPK1A, RIOK3, HSPB8, LNX1, ABHD17B, RND3, SPINK7, LY6K, FUT6, TMC1, SDCBP2, BCAS1, ZNF212, STYK1, CEACAM6, MAB21L4,
DKK1, SCNN1A, GRPEL2, HEG1, RP11-544M22.13, NWD2, PTPRH, HEPHL1, AVPI1, VSIG10L, RARB, CST6, KRT80, WNT5A, HOPX, OVOL1, H3P6, RIPK4, HCG22, ESR1, EHF, FER1L6, TRIM29, TJP3, SH2D1B

Set: Urinary Sediment Longitudinal Decline GSE140627 1
Study: GSE140627
